# Lobenzarit

Organism: Homo sapiens
Source: Enrichr library LINCS L1000 Chem Pert Consensus Sigs
Set type: genes differentially expressed after treatment with a drug or compound
Resource: https://maayanlab.cloud/sigcom-lincs/#/Download

Up-regulated or higher (246):
CHD7 SPRY2 DNAJB6 SCUBE2 NAV3 NR2F6 CFH PBX3 SPARC FBXO21 ZNF586 BEX4 TRMT5 VNN1 CCNE1 OGN PLAT ATP8B1 PUF60 ZBTB20 MAGEA12 PPIF ARHGAP32 IL13RA2 MYH10
FGFR1 RRM1 CCNB2 LIMCH1 ACAT2 SNAI2 ARMCX1 PRSS3 RNF24 FBN2 GPC3 THBS2 DKK3 DSC1 GINS2 SLC25A6 ASS1 PDGFRA PDPK1 ZFPM2 MAT2A TMEM164 PPP4R1 TCP1 FGL2
NFASC LAPTM4B MATN2 SPRY1 CBX5 MN1 MIS18A SCG5 SFRP1 MCM7 CLEC7A PLEKHM1 CXCL14 LAMP5 MAGEA3 CCNF G0S2 ANK2 STUB1 FBXO11 LY6E AUTS2 TLE4 C7 GOLT1B
CREB1 LMNB1 ISYNA1 EFNB2 CRISPLD2 CHP2 ZWINT PDLIM3 GPX3 CXCL12 PDGFD DLK1 FANCG CTDSPL DYNC1LI2 RPS4Y1 VNN2 KLF2 TNNT1 MYL1 NPTX2 STK10 MMP2 BST2 KRT1
HELLS CALML5 HAT1 FZD10 CTBP2 RNH1 PDGFRL BICC1 MCM4 RCAN2 IFRD2 OPHN1 LDHB GAREM1 FOXF1 EGR2 INAVA ENC1 COL4A3 EEF1D SRGN NREP KDM5D HNRNPAB PLIN1
AURKB DPT STAT3 HNRNPH3 NUSAP1 CHST15 TPBG ICAM2 AP2A2 TRIM44 SRPRA IFIT1 ADH5 THBS4 PTHLH DDX3Y G3BP1 VDAC1 PRR11 CDCA4 STIP1 GOT1 PSMC3 PFKFB3 FMO1
TAC1 ZNF331 PTGIS FHOD1 MDK CACNA2D2 PLEKHA5 ZNF160 NUTF2 ATP2A3 DLC1 KLK5 ANKRD11 TBP HSPA8 SLC16A6 KLF4 NID1 ADIPOQ LGR4 RRP12 ADGRL2 CLIC5 GINS1 DCPS
OASL PIK3C2B FHL1 ATP1A2 FCGR3B NFATC3 ZNF423 LCE2B KLF5 MGLL FEN1 SDC1 MCM2 DLD EXT1 NSG1 COL16A1 TTN EGR3 ANK3 CTSG SCD5 PLCXD1 GSTM3 DTL
TUFT1 SLIT2 TSPYL5 CASP10 S100P IMPA2 CDC45 ZSCAN18 EIF1AY IGF1 BARD1 PAFAH1B1 AGAP1 HNRNPM TLR4 STK24 FLRT3 FBXW12 FRZB RIN2 PDZD2 BMP2 CIT CDC20 COL3A1
CISH BRCA1 UBE2C NOTCH2NLA IGSF3 TYRP1 APOLD1 TUBB4B RELN PAF1 RGS5 IFI44 PTP4A3 DPAGT1 ISL1 TYMS COL1A2 MGAM POLR3K BTBD3 MCM5

Down-regulated or lower (244):
ABLIM1 ACLY ACOT13 ACTG2 ACTN1 ADAM10 ADAM28 ADIRF AGT AHNAK2 AKR1A1 ALCAM ALDH1A1 ALDH3B1 ALDH5A1 AMACR ANXA1 APOC1 APOC2 APOE AQP4 ARHGEF3 ARHGEF6 ATP6V0E2 ATP6V1D
BAALC BAG2 BBOF1 BBOX1 BBS4 BIK BLVRB BPGM BPHL C1RL C3 CAMK2N1 CAPG CAV2 CBR4 CCL18 CCNA1 CD14 CD163 CD27 CD44 CD9 CDK14 CETN2 CHI3L1
CHI3L2 CITED2 CKB CLCN3 CLDN1 CLDND1 CLEC5A CNN3 COBL COG7 CPOX CREG1 CRIP1 CRIP2 CST1 CST6 CTSB CTSH CXCL13 CXCL2 CXCL9 DEPP1 DIO1 DNAJC12 DNAJC6
DNASE2 DRC9 E2F2 EFHC1 EFHD1 EHBP1 EIF2S3 ELMO1 ENO2 ERMP1 ETHE1 F5 FLNA FUCA1 GCLC GFAP GLUD1 GLUL GNAI1 GNG10 GPER1 GPRC5A GPX1 GRB2 GSAP
GSN GSTA1 GSTO1 HACD1 HPGDS HSPA2 IKZF1 INHBB INPP5F ITGB2 ITGB4 KCNN4 KIAA0040 KMO KRT13 KRT15 KRT6A LBH LETMD1 LIMS1 LLGL2 LPXN LRIF1 LRRC23 LTA4H
LTF LY75 MAOB MEIS1 METRN MFGE8 MGST3 MICA MICAL2 MMP7 MMP9 MSMB MT1G MT1H MT1M MT1X MUC4 MUC5B MXRA5 MYLK NCAN NDUFB1 NEDD9 NELL2 NEU1
NHERF1 NMB NMRK1 NPC2 NPTXR NSDHL NUPR1 OFD1 PADI3 PAN2 PAPSS1 PDE8B PDK4 PLEKHB1 PLSCR3 PODXL PPOX PTMS R3HDM2 RAB29 RABAC1 RAMP1 RARRES1 RDH11 RELB
RGCC RGS10 RGS13 RHOB RNF128 RRAS RSRP1 RUBCNL S100A10 S100A2 SAT1 SCEL SEC62 SERPINA3 SERPINB1 SERPINB9 SERPINF1 SERPINI1 SHTN1 SLC1A3 SLC27A2 SLC39A14 SLC44A4 SNCA SNX10
SOSTDC1 SOX9 SRGAP3 ST3GAL6 ST6GAL1 ST6GALNAC2 STATH STEAP1 STEAP3 STIMATE STK26 STK38L SYBU SYNGR2 SYT1 TARBP1 TBC1D8 TF TGFBI TGM2 TMEM132A TMEM158 TMEM187 TNC TNFRSF12A
TNFSF10 TPP1 TPSAB1 TPSB2 TRAPPC3 TRIB2 TSPAN1 TSPAN13 TTR UPK1B VAMP8 VSIG4 WASF1 ZBBX ZBED2 ZMAT3 ZMIZ2 ZNF277 ZYX
